Organism: Homo sapiens
Source: Enrichr library LINCS L1000 Chem Pert
Set type: genes differentially expressed after treatment with a drug or compound
Resource: https://clue.io/

Up-regulated or higher (93):
ACBD3, ANAPC5, AP2B1, AP3S2, ARMC6, ATP1B1, BRD3OS, CAD, CALY, CARD8, CAST, CDC42EP1, CEP76, CMAS, CNPPD1, COL4A3, CPD, CTNNAL1, CYCS, CYP2E1, DIPK2B, DTNA, DUSP7, DYNLT3, ELOVL6,
EPHX2, EXOSC4, FASTKD5, FOXM1, FSD1, GOLT1B, HAVCR1, HTR5A, IFNAR1, IGHMBP2, IL6ST, IMPDH1, ITGB1BP1, IVD, KBTBD11, KCND3, KCNMA1, KDM4A, KLF9, KRT5, MAGI1, MAPK1IP1L, MAPRE3, MARS1, MEAK7,
MLEC, MOCS2, MPP3, MPZL1, NFKBIA, NFKBIB, NOP14-AS1, NR0B1, NR0B2, NR3C1, NRG1, NRXN2, NT5C, OAS1, OAT, PAH, PAX4, PCBD1, PCNA, PHKA1, PLCE1, PRAF2, PRKCH, PRSS23, PTPN21,
RBKS, RNMT, RPAIN, SMYD3, SNX11, SPDL1, TAPBPL, TBC1D1, TIMM9, TJAP1, TM4SF1, TMPRSS3, UGDH, USP15, WASHC3, XPNPEP1, YME1L1, ZBTB24

Down-regulated or lower (66):
ABCG1 ACSBG1 ADCY2 ADSL AGAP2 AKR1C1 AMBN ARFIP1 ARHGAP25 ARHGAP35 ARPP19 ARTN ASMT ATXN1 ATXN7L1 B9D2 BABAM2 BAHD1 BCLAF1 BEX4 BLOC1S1 BUB1 CA12 CACNB1 CAP2
CAPNS1 CAPRIN1 CCDC33 CCHCR1 CD7 CENPM CEP85 CLDN7 CNOT4 CPS1 CPS1-IT1 CREBBP CSNK2A1 CUL5 DEPDC5 DHRS2 DLC1 DSG2 ERG FAM163A GALR3 GCAT GJB5 GTF3C2 GULP1
HLF ITGA6 NALF2 NREP NTRK2 PLSCR1 PLXNA1 PPP1R17 PRKAR1A PRKAR1B REX1BD RRN3 SIKE1 SSBP2 TMEM109 UBE2J1

Gene list: CPC002 HA1E 24H-danazol-10.0
